Organism: Homo sapiens
Source: Enrichr library L1000 Kinase and GPCR Perturbations
Set type: genes differentially expressed after knockdown, knockout, mutation or overexpression of the named gene
Resource: https://clue.io/

Up-regulated or higher (300):
AAMDC ABAT ABCA6 ABCB4 ABCG5 ABO ACE2 ACOX2 ACRV1 ADAM20 AGGF1 AKIRIN1 ALDH1L1 ALG13 ALG3 AMACR AMPD2 ANGEL1 ANKRD26 AOAH APOBEC3C ART4 ATG10 ATP2B3 ATP6V1D
ATP6V1G2 ATXN3 BAZ2B BBS9 BIN3-IT1 BRAP BRCA2 BTBD7 BTN2A2 BZW2 C22orf46P CBR3 CCDC7 CCPG1 CCT3 CD209 CD226 CDKL2 CDKL3 CEACAM5 CEP104 CEP41 CEP97 CFTR CHCHD7
CINP CLEC1A CLP1 CMC2 CNDP2 CNOT4 CNOT9 CORO1B COX10 CPQ CRTC3 CSGALNACT1 CSNK2A1 CYP3A43 DAD1 DAZAP1 DCAF1 DDO DIRAS2 DMAC2L DMC1 DMD DMWD DPM2 DRICH1
EBNA1BP2 EDIL3 EEA1 EFCAB6 EGR1 EIF1 EIF3H ELK1 ENTPD6 EPM2A ERAP1 ETV3 EXOC6B EYA3 FAM120C FARSA FBRS FBXO11 FBXO38 FIBP FIP1L1 FUT5 FXN FYCO1 GABARAPL3
GDF11 GLP1R GLRA2 GLT8D2 GNG10 GNL2 GPATCH8 GPR107 GUK1 H1-2 H2BC13 H4C6 HERC3 HEXA-AS1 HEXIM1 HLA-DRB6 HLF HNRNPC HRH2 HSPBAP1 HTRA1 ID2B IFI44 IFNA2 IFT122
IGHM IL2 IL21 IL21R IPPK IRS4 KCNC3 KCNIP1 KCNQ3 KCTD17 KDM4D KDM5A KIAA0087 KIF17 KIN KLF12 KRT37 KRT38 LAMA1 LAMTOR5 LOC100499177 LOC388796 LOC729164 LPL LRRC37A4P
LSM14B LSM6 MAD2L1BP MAP2K2 MAP2K5 MAP2K6 MAPKAPK5-AS1 MAU2 MED27 MED4 MIA2 MKRN3 MLL4 MNS1 MOCS3 MRGBP MYH14 MYH15 MYRIP NACA NAPA NDUFA8 NEUROD6 NGRN NMRK2
NOX1 NR6A1 NSL1 NT5M NTHL1 NUP160 NXPE3 NXPE4 OR7E19P OVGP1 P2RY14 PARL PAX8 PCDHB3 PCYT1B PDCD4 PDE11A PDE6D PDHB PDHX PECAM1 PES1 PHAF1 PITX2 PLCB1
PLCH1 PLEK PNMT PNOC POLH POMP PPARA PPP6C PRDM1 PRKAG2 PSMB9 PTTG3P RAD52 RALGAPB RANBP17 RASGRF1 RBM4B RDH8 RHOBTB1 RIC8B RNFT1 RPL14 RPL26L1 RPL3 RPP38
RPS19 RPS2 RTF2 RYR2 SALL1 SCAI SECTM1 SENP5 SERINC3 SERPINB13 SETD4 SIRT3 SLC2A9 SLC35A1 SLC35F5 SLC6A15 SLCO1C1 SMAP1 SMIM2 SNAP23 SNCA SPOUT1 SRRT SSX1 SSX3
STAMBP STAU1 SUCLG1 SULT1B1 SUPT16H TADA2A TAOK3 TAT TBCCD1 TBCE TBX10 TESK2 TESMIN TFIP11 TGM1 TLR6 TMEM156 TMEM214 TMEM255A TNFRSF10D TRIO TTF2 TTLL5 TUBGCP2 UBL5
UBQLN2 ULBP1 ULK4 USP39 USP6 VAPB VAV3 WASF1 WASHC3 WBP4 WWP2 XCR1 YIPF3 YWHAB ZBTB18 ZCCHC14 ZCCHC2 ZKSCAN1 ZMYM5 ZNF286A ZNF329 ZNF384 ZNF571 ZNF813 ZSWIM1

Down-regulated or lower (300):
AAK1, AANAT, AASS, ABCC8, ACTR10, ACTR5, ADCYAP1, ADD2, ADRB3, ALG12, ANKRD2, ANKRD27, ANP32E, APH1A, AQP8, ARF6, ARHGAP15, ARHGAP35, ARHGEF5, ARHGEF9, ARID4A, ARTN, ASB1, ASPHD1, ATMIN,
ATP1B1, ATP7A, AZU1, B3GAT1, BANF1, BEST2, BFSP1, BICRAL, BLVRB, BNC2, BRF1, C1orf159, CABP1, CACNA1F, CACNA1H, CADM3, CADPS, CAPN1, CASKIN2, CAV3, CCDC33, CCDC51, CCDC87, CCDC9, CD300A,
CD7, CDC16, CDC20, CDC42EP3, CDC50A, CDCA8, CDCP1, CDK20, CDK4, CDX4, CENPM, CHIA, CHRM4, CHRNA4, CLN6, CLXN, CMC4, CNTLN, COA7, COL16A1, CRHR1, CROCC, CRX, CSDC2, CTDNEP1,
CTDSPL, CUTA, CXCR6, CYB5R1, DDR1, DENND4B, DENND6B, DHDDS, DKFZP434A062, DLX4, DNAH6, DNAJB2, DNAJC16, DNMT3L, DOT1L, DPYSL2, DTX2P1-UPK3BP1-PMS2P11, DUSP3, DUSP7, DUSP9, EDA, EDN2, EFCAB14, EFCC1, EIF1AX,
ERBB2, ESF1, EXOC7, FBXW4, FECH, FEN1, FERRY3, FHIT, FLRT1, FOXB1, FOXN1, FRMD1, FSTL4, GATA1, GATA2, GBX1, GJB3, GNA13, GNG13, GPR132, GPR25, GPR27, GPR31, GRIP1, GTF2A2,
GTF3A, GYPB, GZMM, H3-4, HBD, HCN2, HEPH, HES2, HKDC1, HNRNPU, HOXA10, HOXD12, HS6ST1, HSD17B14, HSPA8, IBA57, IGF2R, IHH, IL10RB, IL36G, IRF1, ITGAE, ITPR3, KCNE1, KCNH1,
KCNH2, KCNJ9, KLHL22, LENEP, LFNG, LGALS14, LILRP2, LIMK1, LINC01711, LMNB1, LSM12, LZTR1, MAGT1, MAPK4, MCHR1, MCUR1, MECP2, MEST, MIP, MIR622, MKLN1, MLN, MMP14, MRM1, MRPS34,
MRS2, MTMR3, MVP, MYL4, MZB1, NCAPH2, NCK2, NDST1, NDUFS8, NFRKB, NIPAL2, NOL6, NOP14, NPTX2, NPTXR, NRIP2, NRL, NRXN1, NSG2, NTN1, OR10C1, OR7A10, P2RX4, P2RX6, P2RY1,
P4HB, PADI4, PCDH1, PCDHA5, PDE1B, PDGFB, PDIA4, PFKFB2, PHF20, PIGQ, PILRB, PLPPR3, PNPLA3, POLD3, PPARD, PPP1R37, PRDM11, PRPH2, PRSS53, PSPN, PTPN9, PTPRU, QPCT, RASGRP2, RASSF7,
RBBP9, RBCK1, RBM4, RBPJL, RGR, RHBDD3, RIMS3, RIPOR2, RNF216, RPL37, RPS6KA1, SAMD4B, SBF1, SCIN, SCRT1, SDHD, SEC14L1, SEMA7A, SETD1A, SFI1, SHC3, SHISAL1, SLC10A3, SLC22A17, SLC33A1,
SLC36A1, SLC4A5, SLC6A7, SMARCB1, SMARCD3, SMIM7, SNPH, SORL1, SP3P, SPATA6L, SRP19, SSTR4, SZT2, TAGLN2, TCEA1, TERF2, TGFB1I1, TIMM9, TLN2, TMCO1, TMEM143, TMEM222, TMEM50A, TMEM97, TNFSF14,
TNR, TRAF3, TRAPPC14, TREH, TRIM3, TRMT61A, TRNAU1AP, TRPC2, TRPM2, TRPM6, TSGA10, UBASH3A, UBE2W, UBE3C, UBOX5, UNKL, UPF1, WASHC4, WDR55, ZFYVE9, ZMYM4, ZNF133, ZNF202, ZNF770, ZSCAN32

Set: RARB knockdown 96h HT29
